CPC006 A549 6H-pi 103 hydrochloride-11.1
Homo sapiens, Enrichr library LINCS L1000 Chem Pert

Set type: genes differentially expressed after treatment with a drug or compound
Resource: https://clue.io/

Up-regulated or higher (58):
ABI2, ACO2, ADAM17, AGK, ALG12, ANGEL2, ARHGDIA, ASGR2, ATP2C1, BIRC2, BRCA2, C11orf71, CA14, CA4, CACNA1G, CAPN10, CAPN9, CASP6, CCDC59, CCDC91, CD3E, CHRNG, CLEC4A, CUL4B, DHX9,
EHD2, ENTREP3, EPS15, FAM182B, G6PC2, GNB1L, GRIK1, GTF2H3, H3C3, HDAC6, HIGD1B, HK1, HNF4A, HNRNPD, IRS4, KIAA0753, KIF2C, KRT10, LARP1, LONRF3, MAP2K2, NAV2, NOS3, NRSN2, NRTN,
NUDT7, OXA1L, PHKA1, PRCP, RBM6, SYK, TLCD3A, USP15

Down-regulated or lower (49):
- APMAP (adipocyte plasma membrane associated protein)
- DNPH1 (2'-deoxynucleoside 5'-phosphate N-hydrolase 1)
- PDIA6 (protein disulfide isomerase family A member 6)
- DKFZP434A062 (uncharacterized LOC26102)
- AMDHD2 (amidohydrolase domain containing 2)
- ADCY2 (adenylate cyclase 2)
- FOXO1 (forkhead box O1)
- GMPPA (GDP-mannose pyrophosphorylase A)
- IGFBP2 (insulin like growth factor binding protein 2)
- CD320 (CD320 molecule)
- TMEM97 (transmembrane protein 97)
- KEAP1 (kelch like ECH associated protein 1)
- ADCK2 (aarF domain containing kinase 2)
- COX7C (cytochrome c oxidase subunit 7C)
- CPD (carboxypeptidase D)
- CD7 (CD7 molecule)
- AQP1 (aquaporin 1 (Colton blood group))
- KNOP1 (lysine rich nucleolar protein 1)
- LMX1B (LIM homeobox transcription factor 1 beta)
- HADHA (hydroxyacyl-CoA dehydrogenase trifunctional multienzyme complex subunit alpha)
- CCND3 (cyclin D3)
- ALDOB (aldolase, fructose-bisphosphate B)
- HSPH1 (heat shock protein family H (Hsp110) member 1)
- SESN1 (sestrin 1)
- FGA (fibrinogen alpha chain)
- EED (embryonic ectoderm development)
- FBXO9 (F-box protein 9)
- FLAD1 (flavin adenine dinucleotide synthetase 1)
- ARF6 (ARF GTPase 6)
- MELK (maternal embryonic leucine zipper kinase)
- IGHM (immunoglobulin heavy constant mu)
- EDEM3 (ER degradation enhancing alpha-mannosidase like protein 3)
- IPO7 (importin 7)
- SH3BP5 (SH3 domain binding protein 5)
- AJAP1 (adherens junctions associated protein 1)
- IL16 (interleukin 16)
- PKLR (pyruvate kinase L/R)
- LMF2 (lipase maturation factor 2)
- PPWD1 (peptidylprolyl isomerase domain and WD repeat containing 1)
- GM2A (ganglioside GM2 activator)
- KLK8 (kallikrein related peptidase 8)
- COBLL1 (cordon-bleu WH2 repeat protein like 1)
- ATP2A3 (ATPase sarcoplasmic/endoplasmic reticulum Ca2+ transporting 3)
- PLXNA1 (plexin A1)
- TOMM70 (translocase of outer mitochondrial membrane 70)
- CLTB (clathrin light chain B)
- ZNF10 (zinc finger protein 10)
- SMC4 (structural maintenance of chromosomes 4)
- ACOX1 (acyl-CoA oxidase 1)
